Set: VRK3 knockdown 96h A375
Species: Homo sapiens
Database: Enrichr library L1000 Kinase and GPCR Perturbations
Set type: genes differentially expressed after knockdown, knockout, mutation or overexpression of the named gene
Resource: https://clue.io/

Up-regulated or higher (300):
BRCA2, OSGEP, SARDH, PCDHGA3, ZNF137P, RORB, HCN2, INPP4A, SPPL2B, PTPN21, BRWD1, CNR1, KCNV2, ERC2-IT1, PLOD3, HLA-DOA, HTR7, LIMS3, TTC21B, EGR4, OR2H2, ROBO3, PAX8, POLR1C, PCDHB12,
ZNF335, MBD1, POU4F2, POFUT2, SLC16A8, FBXL18, WNT2B, ABCA11P, SLC26A1, KCNJ4, DBT, ZNF614, KIT, RXFP3, NEURL1, LOC100130741, DUSP21, NPPA, ZZEF1, MRM1, HEXIM1, PRICKLE3, PIGO, ZNF787, MVB12B,
MC3R, LOC100506571, TGOLN2, FGFR3, RREB1, TNFRSF4, KLF17P1, BAIAP2, RAP1GAP, CD1E, OR7E24, KISS1, OR2S2, ZFHX2, OR7C1, SIVA1, TLL2, ABCA5, RNF138, ZFYVE16, DDR1-DT, HIKESHI, CCDC134, BRF1, CLN8,
UBE2W, ADCY1, DHX34, DUSP14, IFT27, MOG, SLC14A2, PLA2G2F, FBXW10B, MTA1, C2CD2L, SIPA1L1, PDE1C, LOXL3, ETV2, REN, CARD10, TNKS, RBKS, C19orf73, MYCBP, SLC1A7, DUSP8, ATP4B, TMEM127,
KRT8P12, CAPN2, B3GALT2, FOXE3, POLRMT, RNF40, GABRQ, MAPK4, ZNF280A, CDH8, TRPC3, LSS, SIM1, AMELY, CMKLR1, HRH2, LOC100272216, HCRTR1, PLA2G2E, SMPDL3B, WDR73, LZTS1, ZNF175, RAB40A, STRADA,
ATP4A, PRKAG2, LINC01558, ADAMTS8, DRD3, ARHGAP1, KCNQ3, RPL39L, FGF23, HAB1, WSCD2, SOCS3, ZNF770, TBX2, S100A5, SNAPC4, RBMXL2, CYTH2, KLF8, PGGT1B, SDC2, RGS7, IFT56, TMSB4Y, DCC,
ADAMTS13, TMEM238L, CDK5R1, ZNF264, MLN, PIK3C2G, HTR4, DCAF4, LOC729164, ATF3, LMAN1L, TTLL7, RPSA, KLHL35, DRD4, IGHA1, ZBTB40, MEF2D, CENPO, SSTR1, WTAP, HNF1A, PLEKHG6, AGK, CDADC1,
ESRRA, MYF5, RGR, RAB40AL, TBX1, HAPLN2, PPIL6, INTS11, FGR, CHFR, UNC93A, MFSD11, AVPR1A, SPANXC, TBX6, ZCWPW1, PMFBP1, DNAI4, CFP, AGAP2, DHODH, TSPAN31, KCTD5, IFNA21, LOC100170939,
GRIK2, RNF17, DHX38, SPAG11A, CCDC30, DDX27, CDX4, LOC100294145, RRP12, APBA3, MSH4, SYT5, FGF22, CRX, SCAND2P, C10orf95, NOVA2, SLC28A1, CFAP46, KHDRBS2, PCDHGC3, DOCK6, AKAP5, ZHX3, ORC5,
RECQL5, LRRC3, LRRC37A3, SLC25A4, TBX4, TACR1, UNC45A, LAG3, ERI3, MOBP, CHAT, KLHL29, EPHA3, FARSA, PCCA, MINDY2, SRF, NEUROD4, PPCDC, CORO1B, INTS15, TGFA, ZNF154, WIZ, MMP17,
MAU2, CRYBB2P1, PPP2R2D, TEAD3, CCZ1, DRC3, FER1L4, ALX3, DDX51, GNAQ, TSGA10, PCDHB13, SEC14L4, YIPF2, GPR75, FAM182B, MIA3, SPACA1, ACTR5, HOXD9, RNGTT, APOC4, BPNT1, CHRND, ZNF304,
IL36R, MTNR1A, CDK13, GPR137, LOC100093698, NIPAL3, SIX5, WRNIP1, BTRC, SH2D3A, PLEKHF1, UTF1, VPS13B, HYAL4, CDK10, CHRNA1, FUT9, CRYGA, MUSK, ADCYAP1R1, HES2, TTR, KCNG1, CACNA1G, MTERF4

Down-regulated or lower (300):
ACSM5, ACTA2, ADAM18, ADCY10, ADRM1, AGER, AGFG1, AGFG2, AGTR2, AMIGO2, ANKRD26, APAF1, ARHGDIB, ARHGEF17, ARL5A, ASAP1-IT1, ASCC1, ASIC4, ASNSD1, ASPH, ATAD5, ATF7, ATG10, ATP2B3, ATP5MC2,
ATP5PO, ATP6V0C, ATXN7L1, AVP, B3GNT1, BCL7A, BCO1, BEAN1, BLVRA, BRD8, BUB1, CALML4, CASR, CAT, CBR1, CCNH, CCR3, CD46, CD53, CD9, CDC23, CDKL5, CDX2, CEBPB, CFAP70,
CFL1, CHAF1A, CHRNB3, CNBP, CNOT1, COA3, COPB2, COPS7B, CPS1-IT1, CRABP1, CRLF3, CRY2, CSDE1, CSTF2, CUL2, CYP2C9, DENND1B, DIP2C, DMC1, DNM1, DNM1L, DPT, DSC1, EEA1, EEF1A2,
EFNB1, EGFR, ENSA, EPB41L4A, EXOC6B, FABP4, FAM168A, FAM186A, FAM3A, FCGR1A, FRMD4A, FRMD4B, GDAP2, GLI3, GLP1R, GLP2R, GLRX5, GNAS, GP6, GPR107, GPR161, GPR45, GRIK3, GRM1, GSTM4,
H2AP, H3C7, H4C13, H4C4, H4C6, HAP1, HEXA, HMCES, HMMR, HR, HROB, HSPA14, IARS2, ICMT, IDI1, IDI2-AS1, IL22RA1, ING2, INVS, IP6K1, IVD, KDM3B, KDM8, KIF5A, KPNA3,
KRT23, KRT35, KRT38, KRTAP1-3, KYAT1, LCAT, LCMT2, LDHAL6B, LDLR, LGALS4, LGALS8, LILRA5, LIMD1, LINC00474, LMX1B, LOC100128640, LOC100129361, LOC440434, LSM1, MADD, MAML3, MAN1A2, MASP1, MAST1, MEIS2,
MIR600HG, MIS18A, MLXIPL, MRPL19, MRPL20, MRPS34, MSH6, MSN, MSR1, MT1X, MT2A, MTNR1B, MXD3, MYL9, MYO19, MYO7A, NAA16, NHLRC2, NIPSNAP1, NPC1L1, NR0B1, NRP1, NUP188, NUP37, OGFRL1,
OR11A1, OR3A2, PADI3, PARD3, PBX2, PCDHGB6, PCNP, PCNX2, PCYT1B, PDX1, PGM5, PHF24, PIGQ, PIK3C3, PIK3CB, PIK3CG, PITPNA, PLA2G15, PLA2G3, PLA2R1, PLAGL2, PLCH1, POLD3, POLQ, POM121L9P,
PPIB, PPM1G, PPP2R1B, PRKAR2A, PRX, PSMC3IP, PSMD9, PTTG2, PYHIN1, RAB31, RASSF8, RECQL, RECQL4, RFTN1, RFWD3, RGL2, RGS12, RHEB, RIC3, RMND5B, RNF2, RNFT2, RNPEPL1, RPL9, RPS10,
RPS15A, RPS24, RRAGB, RSU1, RTN3, S1PR4, SCARB1, SCGB1D2, SCN7A, SGK1, SIGLEC5, SIGLEC7, SKIL, SLC11A2, SLC39A8, SLC50A1, SMG6, SNCA, SNTA1, SOX5, SPG21, SPG7, SPIN2A, SPRY1, SQSTM1,
SRC, SRGN, SRSF9, STUB1, SUZ12, SYDE1, TADA3, TCEA2, TES, TGS1, TIMELESS, TLK1, TLR3, TLR6, TM4SF1, TMEM151B, TMEM158, TMEM176B, TMEM74B, TMPRSS5, TNFRSF25, TP53BP2, TRAV8-3, TUBA8, TUBG1,
UBE2D4, UBE2I, UBIAD1, UCHL5, UCP3, URB2, VAT1, VEGFB, VRK2, WAS, WNT10B, WNT8B, ZBTB14, ZBTB33, ZDHHC6, ZFP64, ZNF202, ZNF395, ZNF484, ZNF532, ZNF550, ZNF639, ZNF749, ZSCAN2, ZSWIM8
